Organism: Homo sapiens
Source: Harmonizome dataset SILAC Phosphoproteomics Signatures of Differentially Phosphorylated Proteins for Gene Perturbations
Set type: gene perturbation
Association: protein-gene associations by differential phosphorylation of protein following genetic perturbation of cells
Measurement: protein phosphorylation by SILAC

Increased phosphorylation (90):
ATP1A1 GAB2 UBASH3B PGM1 PTPRA LAX1 LPXN H2BC21 FYN HNRNPU GOLGA5 PIK3AP1 ACBD6 FYB1 ERBIN MSL2 CD3G TXNRD1 ADAM9 DPYSL2 ACP1 CYFIP1 DYRK1A PAG1 LY9
CRKL TUBA4A ENO2 PHLDB3 CASKIN2 LCK ADA CBL R3HCC1L HSPA14 ARHGEF2 EPHA3 PGAM1 EEF1A1 CLTC TRIM25 STAM2 BMF DDX3X ITGB1 ACTR10 GDI2 ACTA1 CD3E ANXA2
DYRK1B PKP4 FER ZDHHC17 TSG101 DOK2 CD247 TUBB TMIGD2 RAN SLAMF6 CGN TEC PECAM1 PKM DOK1 LDHA HGS PLCG2 CD84 ZAP70 CALM1 ITSN2 LDHB KIRREL1
SDCBP CCT8 TAMALIN PI4KA HSP90AB1 AHCY SIT1 SNRNP70 ELP3 WAS H4C16 PTPN11 SHC1 STK4 PARD3

Decreased phosphorylation (15):
- SKAP1 (src kinase associated phosphoprotein 1)
- CD82 (CD82 molecule)
- EIF3M (eukaryotic translation initiation factor 3 subunit M)
- WDR1 (WD repeat domain 1)
- OGN (osteoglycin)
- CD3D (CD3 delta subunit of T-cell receptor complex)
- MPZL1 (myelin protein zero like 1)
- CD7 (CD7 molecule)
- ATP1A3 (ATPase Na+/K+ transporting subunit alpha 3)
- G6PD (glucose-6-phosphate dehydrogenase)
- ZNF404 (zinc finger protein 404)
- BDH1 (3-hydroxybutyrate dehydrogenase 1)
- CD5 (CD5 molecule)
- ITK (IL2 inducible T cell kinase)
- LAT (linker for activation of T cells)

Gene set: 0min_cross-link_ZAP-70_null vs reconstituted_Jurkat (Human) [19605366]
Study: PMID:19605366
